NOBOX
Homo sapiens, Harmonizome dataset LINCS L1000 CMAP CRISPR Knockout Consensus Signatures

NOBOX oogenesis homeobox. This homeobox gene encodes a transcription factor that is thought to play a role in oogenesis. In mice, it is essential for folliculogenesis and regulation of oocyte-specific genes. Defects in this gene result in premature ovarian failure type 5.[provided by RefSeq, May 2011] (NCBI Entrez Gene Database, 135935)

Link: https://ncbi.nlm.nih.gov/gene/135935
Set type: gene perturbation
Association: gene-gene associations by differential expression of gene A following perturbation of gene B
Measurement: gene expression by L1000 assay

Increased expression (249):
DNAJA3, MAGEA3, CXCL9, TMEM158, CD40, PRAME, COL11A1, AMIGO2, CXCL10, DCT, ARNT2, CXCL11, FASN, IDO1, MMP11, HS2ST1, PLEKHM1, LDOC1, SPRED2, JCHAIN, SYNGR3, TENT4A, ZNF395, PLA2G4A, FAM13A,
PCK1, SOCS2, UGT2B28, ZNF512B, SLC3A1, EXT1, FGG, SH3BGRL, MYBL1, FGB, APOB, SDC1, RGS16, PGRMC2, SLC38A1, SLC6A8, UXT, CLCN7, HBD, PMEL, RIPOR2, ABCC1, TIMP3, CIAO3, PLXNB2,
LOXL2, FGA, SIDT2, ANXA4, IGSF3, MAGEA12, CTSA, TESK1, CRP, TNS3, TYRP1, ADM, NPY1R, SLCO4A1, SLC7A5, SOCS1, PDGFC, GNAS, CHAC1, NOTCH1, BASP1, TGFB1, ADARB1, WASHC4, MTCL1,
COL6A2, SHC1, OSBPL10, PIEZO1, PLK1, UGT2B17, CAMSAP2, ADGRG6, MEST, MGRN1, F12, GNG11, PCP4, ARG1, HABP2, ORC1, KRT14, PEG10, NETO2, ISYNA1, NPTX1, TTLL12, PLXNA1, ABCC4, CHN1,
FKBP4, PDPK1, LEF1, TFAP2A, ROBO1, ITGA3, ALAS2, GLS, PTK2B, IGFBP1, ACAN, LAMA5, FXYD2, LIMD2, INTS1, CA12, KAT2B, GSDMB, AHSG, SNAI2, ANPEP, TBL3, SLC25A1, SFI1, IARS2,
FABP6, SNX10, ADAMDEC1, TSPAN4, CHST2, CAPN15, VEGFA, HGS, NNMT, MB, ZNF580, TRIB3, MAPK8IP3, MET, COL2A1, HSD17B2, CTSD, HCRT, THOC6, MMP9, PAX5, CFTR, GGA1, SCGB1D2, IKBKE,
WDR13, E4F1, MAEA, SLC37A4, SLC20A1, ATP2A3, SIKE1, SCN3A, ENPP1, SLC4A2, EML3, CPB1, ESPL1, MORC2, MRPL12, SKIC2, KMO, CENPT, NME3, DEGS1, HBZ, APOH, FGFR2, CD38, TELO2,
KRT15, SOX11, GTPBP1, HIP1R, LRFN4, PIK3CA, NOTCH2, BCHE, LRRC15, SLC29A1, CXCL13, GREM1, COCH, CHI3L1, MLLT3, VEGFB, FAAP100, RNF115, ZNF544, RABEP2, OBSL1, ATP2B2, PACSIN2, TCIRG1, DGKZ,
RTL8A, COL9A2, SOCS5, PLIN2, PLXNC1, NCDN, RANGAP1, REXO2, CYP27B1, DIPK1A, INHBB, TFRC, AHSP, CDC34, AMPD2, SLC39A14, SEMA3C, MAT1A, RXRA, AGRN, SEPHS2, COL7A1, ATP6V0A1, GSE1, SRD5A1,
COL10A1, SQLE, STK25, FGFR1, TBC1D16, PKD1, CD72, GCH1, MOGS, LONP1, L1CAM, CBS, CD7, BCAT2, B3GAT3, SLC38A4, CHD1L, RAB26, PCGF3, THY1, IGFBP5, BRD4, RALYL, GLOD4

Decreased expression (250):
CXCL8, AKAP12, LTF, CXCL1, MGP, BMP4, NFATC3, S100P, LCN2, CCN2, MYBPC1, TACSTD2, ABCA8, TNNC1, TCN1, BHLHE41, ALDH1A3, RARRES1, IFI44L, CYBA, FABP5, IFIT1, ZDHHC6, TSPAN8, SFRP4,
IFITM1, TSPAN1, FBLN5, HBEGF, SRPX2, THBS4, MTUS1, WFDC2, CNTN1, IFI27, DKK1, SFRP1, AK1, TCIM, LAMA2, RNF167, BIN1, ABLIM1, ATP1A2, ALDH1A1, TNFAIP3, ANXA3, SPRR3, IGF1, ALDH1A2,
KLF6, GLIPR1, ALOX5AP, AGR2, KLK6, PRNP, PTPRN2, ACTA1, IFITM2, CRYAB, ARID4A, GALNT12, GASK1B, PCSK5, CD14, ISG15, CH25H, PTGS2, KCTD12, SEMA3B, COL14A1, PADI2, RNASET2, NR2F2, CXCL3,
FAM107A, ANOS1, PLAT, EGR2, GPM6B, MX1, MBD1, ADAM10, LAMP3, OGN, SERPINB6, SPATS2L, CHRDL1, COL1A1, CXCL5, GNAQ, CX3CR1, NAT1, KHDRBS3, SERPINA3, TTN, NTRK2, CRK, TGFBR2, FHL1,
IFITM3, RAB23, MMP1, PITX3, IL1RN, IL6ST, GPRC5A, DNAJB9, SERPINB1, ESRP1, DHRS3, OLFML3, PTBP3, BMAL2, MLF1, MYL6B, TPM3, OPHN1, C3, PEG3, FCGBP, SLPI, FABP4, AGTPBP1, RFC2,
PLAUR, CFI, ITGA6, VWF, PEBP1, SERPINB9, FAR2, SLN, MS4A6A, BMP2, RGCC, LY86, NR4A2, ANXA1, GFPT2, CAVIN2, MYO5C, MAL, SPON1, GATA6, BTG2, MYL1, STOM, FIS1, EGR3,
CLIP1, HSPA2, MFAP4, AOC1, TFF1, RCAN1, IL1A, MYOT, TMPRSS4, PLIN3, HS3ST1, YIPF5, SMPX, HSPB8, PCYOX1, RGS5, F13A1, MMP10, DDX11, TJP2, NAV3, JPT1, MYL2, GLUL, TNNC2,
ELL2, TANK, ACTN2, FAM171A1, ZKSCAN1, CSRP3, MDK, SVIL, PLSCR4, ZNF106, SEMA3A, CSTA, PLP1, LCP2, LY6D, SRPX, CILP, KLHL41, CNOT4, SORBS1, DACH1, ERAP2, AK4, ADD3, SOBP,
CFD, NIP7, BAG1, PLA2G2A, TMOD3, RAB11FIP1, SH3BGR, PRKCH, HIGD1A, ARHGDIB, OSR2, CPVL, EDF1, IFI44, GNA13, LIF, TICAM1, RCBTB2, ID4, CD93, OAS1, PLN, PMP2, PTHLH, SLC1A3,
DHRS9, PDLIM3, CRABP2, KLF4, ACTA2, IGFBP6, KAZN, TRIP6, SNHG32, MBL2, MYH2, ELOVL2, KRT13, NT5C2, RPS4Y1, ASNSD1, TFDP1, COX7A1, EXOC5, SEMA4D, P2RY2, HCLS1, TMEM47, SPARCL1, NEBL
